Organism: Mus musculus
Source: Enrichr library RNAseq Automatic GEO Signatures Mouse
Set type: genes differentially expressed between conditions of a GEO RNA-seq study

Up-regulated or higher (250):
Mcub, Pde6b, Alox5, Slc35f2, Mtrnr2l7, Cldn1, Myof, Thsd4, Rai14, Avil, Pnpla1, Tssk4, Fam171b, Adgrf4, Dmkn, Krt80, Runx1, Perp, Bdh2, Cwh43, Ephx3, Bex2, Ahnak, Plcb2, Cd36,
Arfgef3, Ly6d, Ar, Flg2, Krtdap, Cited2, Fads2b, Cebpa, Card14, Tmprss11f, Gm10916, Rora, Sdc1, Ifi202b, Homer2, Serpinb3a, Grpel2, Lypd3, Ephx1, Macc1, Lce3e, Lce1a1, Rab44, Shroom3, Fnip2,
Asprv1, Rab11fip1, Pcdh19, Ivl, Kalrn, Septin5, Hebp2, Duox1, Trim2, Osbpl3, Gsto1, Lypd5, Rbm11, Cttnbp2, Ap1m2, Cdsn, Ppbp, Ints1, Rab3d, Cyb5rl, Cnfn, Crct1, Hspb1, Nmt2, Hspa1b,
Krt23, Bicdl2, Ccdc85a, Tprg1, Rgs17, Lrp11, Hmox1, Tacr1, Plau, Dnah9, Mall, Rab38, Klk9, Nmnat1, Palm3, Gm94, Flg, Acbd4, Hba-x, Acta2, Cysrt1, Krt10, Klf4, Calml3, Cdh3,
Kprp, Cers6, Fam3b, Endou, Scn1a, Spink5, Trim68, Taf4b, Myo5a, Bnc2, BC025920, Cyp4f39, Cpa4, Mal, Rnf128, Nt5dc3, Foxq1, Amph, Ly6g6e, Adrb1, Dab1, Sdr16c6, Fez1, Rorb, Mss51,
Efna3, Irx2, Krt6a, 2300002M23Rik, AC139131.1, Camk1d, Id4, Muc15, Maoa, Tspan7, Stom, Elovl4, Krt17, Abca12, Myo5b, Atp6v1c2, Sdr42e1, Tbc1d2, Tnik, Pik3r3, Slitrk5, Fkbp5, Pm20d1, Lce3f, Scel,
Spns2, Serpinb3c, Plppr4, Prox1, Srgap1, Acd, Serpinb5, S100a10, Cast, Foxe1, Npl, Lypd6, Tent5b, Cyp4f13, Gjb6, Loricrin, Stmn2, Samd5, Slc15a1, Fam193b, Klk11, Atp2b4, Nab1, Tmem154, Tacstd2,
Pkp1, Gan, Naip5, Trex2, Pcdh17, Ltf, Myo10, Fbn2, Tsen54, Duoxa1, Lratd1, Akap1, Tchh, Larp1b, Vav3, Bace2, Greb1l, Elovl7, Pou2af2, Pof1b, Ceacam19, RP23-325D10.3, Ly6g6c, Ahnak2, Pdzk1ip1,
Atg9b, Notch1, Rdh12, Morc2a, Adgrf2, Anxa8, Pdlim5, Adnp, Pglyrp4, Nbeal2, Adam23, Pafah2, Cd24a, Pnma2, Serpinb7, Gne, Srsf10, Cpeb4, Sprr2g, Cdkn1a, Vmn2r1, Krt13, S100pbp, Chl1, Il36rn,
Hpcal4, Zfhx4, Sp6, Qsox1, Pex5l, Htr1b, Sytl2, Aadacl2, Pik3cb, Psapl1, Acsbg1, Serpinb8, Lipm, Tgm1, Bnipl, Tagln, Emp1, Nipal4, Krt6b, Krt19, Rnf144b, Tmem40, Cpeb2, Mpzl2, Serpinb2

Down-regulated or lower (250):
2610524H06Rik, 2810047C21Rik1, Abca8a, Abcc9, Abcd1, AC152063.15, Ace2, Ackr3, Adam12, Adamts1, Adcy6, Adcyap1r1, Adhfe1, Adra2c, Afap1l1, Agtr2, AI607873, Akr1c14, Aldoc, Angptl2, Ankrd24, Arhgap15, Arhgef25, Arsg, Asap3,
Asb4, Aspn, Atp1b2, B3gnt3, Bcl6b, C130074G19Rik, C1ra, C1s1, Cacng7, Camk2n1, Capn6, Cav1, Ccdc80, Ccl21a, CCL21C, Ccnd1, Ccrl2, Cd300ld4, Cd34, Cdhr4, Cfh, Chrd, Chrdl1, Chrna9, Clk2,
Col15a1, Col16a1, Col1a1, Col1a2, Col27a1, Col3a1, Col5a1, Col5a2, Cpa3, Cpm, Crmp1, Csf2ra, Cth, Cuedc1, Cxcl1, Cxcl13, Cyb5r1, Dchs1, Ddah2, Ddr2, Dgkb, Dlk1, Dpt, Dtx3, Ebf1,
Ecscr, Eef1akmt2, Efemp1, Efemp2, Egfl7, Elfn1, Emilin1, Emilin2, Eng, Enho, Erg, Exoc7, Fbln1, Fibin, Fkbp10, Fkbp7, Flt3l, Flt4, Fndc4, Fstl1, Gdpd2, Gfra4, Glt8d1, Gm14434, Gm20431,
Gm20458, Gnb4, Golm1, Gper1, Gpihbp1, Gprin1, Gramd1b, Gvin1, Gvin4, H1f10, Heph, Hes6, Hnmt, Hoxb5, Hoxd8, Hspg2, Icam2, Ifitm1, Igf2, Igfbp4, Insyn1, Isg20, Islr, Itih5, Itm2a,
Jam3, Jmjd6, Kank2, Kcnq4, Kif19a, Klhdc7a, Klhdc8b, Klhl23, Klk1, Lhx8, Lipo3, Lmo2, Lonrf2, Loxl1, Loxl3, Lpar1, Lrp3, Lrrc45, Lrrc51, Lrrn2, Lsamp, Ltbp3, Lum, Mab21l2, Maged2,
Mapk15, Matn2, Mbd6, Mest, Mettl23, Mfap2, Mfap4, Mfng, Miip, Mrc2, Ms4a4d, Msi1, Msrb3, Mxra7, Mxra8, Myom3, Naalad2, Negr1, Nfatc4, Ngfr, Nkain4, Nr2f1, Nrk, Ogn, Olfml1,
Or2y7, Ovgp1, P2ry12, P3h3, P3h4, Pcdh12, Pcdhb20, Pcolce, Pecam1, Pid1, Pisd-ps1, Plod2, Plxnd1, Postn, Ppp1r27, Prob1, Prpf40b, Prr5, Prrx1, Pgf, Ramp2, Rcn3, Rcor2, Rhoc, Rhox4a,
Ripor3, S1pr1, Scn2b, Serping1, Sfrp2, Sfxn5, Shfl, Shisa3, Siglec1, Skida1, Slc12a5, Slc4a3, Slfn5, Snx32, Sp110, Sparc, Sparcl1, Spata13, Spef1, Spon1, Spry1, Srcin1, Srp68, Srpx, Stab1,
Sugp2, Tal1, Tbx18, Tcea3, Thpo, Tmc4, Tmcc2, Tmem121b, Tmem229a, Tmsb15l, Tns2, Tnxb, Tpst1, Trim5, Trpm2, Tspan18, Tspoap1, Twist2, Unc119b, Vash1, Vldlr, Zeb1, Zfp532, Zfp783, Zfr2

Gene list: Facilitates Jmjd6 Thymic Stromal GSE61444 1
Study: GSE61444
